Perturbed factor: ARID1B (DataSet_01_298)
Organism: Homo sapiens
Source: KnockTF
Method: differential expression after knockdown or knockout of a transcription factor or cofactor; direction is not given

Most changed genes, in the source's order (500):
ANGPT2, SCG2, FER1L6, CPM, ARHGAP20, NR4A2, ID1, IFI44L, SNORA1, CARD16, FGF14, PTGES, CHL1, GPRC5A, FABP3, SNORD24, GREM2, SULF1, CXCL10, MX1, CHRM2, ENTPD1, TCIM, ID3, ABCA6,
VCAM1, CXCL11, RARB, SSX2IP, EDN1, RARRES1, SPP1, ADAMTS9, RASL11A, IL18R1, ADGRL3, IL1R1, SECTM1, RPS6KA2, PDCD1LG2, MPP4, MMP12, CASP1, RAB27B, EFEMP1, CD274, HSPA2, GPM6B, PLPPR4, GRIA4,
MMP3, SEMA3D, TLR3, IFIT1, MXRA5, PLSCR4, NEDD9, SNORD68, PDGFD, AREG, NEFM, PLEKHB1, DOCK9, DHRS3, SEMA3C, TPPP3, SCARNA12, SHISA3, RASSF2, BMP6, PTN, GPNMB, ID2, ARRDC3, SYTL5,
DNALI1, WNT16, OAS1, SMAD9, XAF1, C2CD2, TBC1D2, SNORD45A, LETM2, PSD3, ACTBL2, SP140, RAB38, MCTP2, SERPINB7, GABRB1, VDR, NLGN1, NRK, GAS6, PRKAR2B, ITGA8, CEP70, LXN, IFITM1,
RELN, KRTAP2-1, ENPP1, IFIT3, CSF2, CCDC68, CABLES1, PTGFR, SCG5, ABCA8, KRT19, CD96, SUSD2, ZNF385D, ATP8B1, ANKRD1, SVEP1, NGDN, SLC25A15, APOL6, ZNF438, PARP9, SLC14A1, CCDC102B, LIPH,
ETV1, RGS2, XIRP2, SNRK, SNTG1, COL14A1, ADH1B, CEMIP2, JAK2, PAQR5, LCA5, RNF149, SLC7A11, VSNL1, GPD2, POLD3, AS3MT, FAM171B, PRR16, LTBP2, IGFBP2, PLAG1, FLRT2, FLNB, ABCG2,
BAALC, TMEM154, NPTX1, POLE2, ATG10, EDNRB, KCNJ15, COL10A1, UCK2, BNC1, ANGPTL4, DKK2, GPAT3, LRFN5, LPXN, PTGIS, THBD, CPA4, ANK3, NOX4, AGPAT5, IFIT2, TUFT1, SSBP2, TNFAIP6,
DACH1, VWA5A, NMI, PLEKHH2, ARID1B, SEMA7A, TAGLN3, N4BP2, SERPINI1, SLC20A2, KCNQ5, DRC9, CALCRL, ADGRL2, ST8SIA5, KRTAP2-4, SLC36A4, IL6, UCP2, BMAL1, EXOSC8, CHRNA1, ELOVL2, HSD17B14, SMURF2,
PCMTD1, LIAS, KYNU, F3, PDLIM4, CASP3, DTWD1, TDP2, ADAM12, CDK17, SAMD5, ENC1, L3MBTL3, PTPN3, MMP10, PRKG2, TBXAS1, CDH11, CRYAB, COX17, BTN3A3, ATP6V1C2, ID4, SLC2A12, NFATC2,
RAPGEF4, SNORD64, HSD17B11, NUAK1, MIRLET7F1, SHH, SOCS2, ADAM19, MBOAT2, DNAH5, ZNF608, DOCK10, SGCE, EYA4, ROBO4, MCTP1, EAF1, NHSL1, CLMB, SEC14L2, TNFRSF9, SLC66A3, USP18, PIGX, ANO1,
ZNF594, SNCAIP, DIO2, NLRP10, HOXA2, LIPG, CFAP418, KLF4, PSMB9, NR4A3, SOD3, PBX1, GREM1, NAV2, PCBP3, PAG1, GIPC1, DCN, SLC25A4, C17orf75, MTSS1, DIRC1, PRTFDC1, AKR1C3, TMEM26,
GRPR, PALLD, NAALADL2, TNFSF10, ST8SIA4, SNORD46, RANBP3L, MIR199A2, SEL1L3, LYN, TSPAN31, SNORD1C, GABRA4, DPY19L4, GABPB2, IRF2, DNAJB4, IFI35, IGFBP6, TMEM100, GNPDA1, BTN3A1, TGFBRAP1, HNRNPA0, ZSWIM5,
GPCPD1, ADAMTS5, OAS3, ETS1, HTATIP2, CSRNP1, CYGB, AIG1, UBA7, SH3D19, CST2, GPR183, GMNN, ULBP1, APOBEC3G, CIT, C1R, MMD, DUSP4, DDIT4L, DAB2, CFAP300, FNDC1, SHANK2, TBC1D22B,
CCND2, RMND5A, FABP5, CCL7, LOXL4, SUPT3H, SLC9A9, EPHA4, RFC1, COLEC12, DLG3, SNORA10, EBF1, RASSF4, HAUS2, SLC37A3, ABHD5, KCNH1, SPATA6, DOCK4, SH2D4A, CIAO2A, EML5, CCN4, TRANK1,
PLPP3, SLC7A2, DCC, MELK, MMP16, MOSMO, CDK1, SORL1, SRBD1, MID1, CTSC, IGFBP3, CLEC14A, SELENOK, INSC, CDC6, TMEM130, TNFSF18, PSPH, ANKRD46, FADS3, DOK5, HDAC9, OXCT1, TNFSF15,
ABL2, ALDH9A1, HERC3, CDK6, SAR1B, ZDHHC13, RHBDF1, NR5A2, TBC1D8, GDF15, E2F7, CXCL5, SULT1C4, PLD1, KCND1, NDUFA9, PITPNM2, TMEM108, ZFP37, FAT4, POLR3G, NSMCE4A, C8orf48, RNF170, KCND2,
DDHD1, MPP1, IFT81, FGF5, HMOX1, FBXO8, NOTCH2, TCTN2, CSF3, TTLL5, PTGER2, CAMK1D, ADGRG6, SLC5A3, KMT5B, RNF144B, LUZP1, REL, PPIL6, PCDH9, HDDC2, HMCN1, ALDH1A3, SNORD44, DSP,
MOSPD1, CCNB1IP1, LOX, NET1, ADAMTS3, RPL7L1, SGCD, SAMD9, TBC1D5, HTR1D, MYO1D, AGTPBP1, SLC31A2, PCSK5, MME, BOC, H3C11, TMEM156, KLF9, SNAPC1, SLC19A2, ARHGAP28, ATP8B4, METTL6, PIK3CD,
GALM, PRRX2, IREB2, PCYOX1, SLC22A23, GLCCI1, PDE1C, TSPAN12, NFIL3, COL15A1, TYW1B, TAGLN, SMAD1, LPIN1, SNORA38, AOX1, GPR37, MFSD6, RARG, SGMS2, COX6B1, IFI27, PMS2P1, HLA-DMB, IFI6,
ATP6V1G2, MCC, HK2, TNFAIP8, NNAT, IL31RA, EEF1A2, CYFIP2, ACTR10, RALA, RGS5, EDIL3, ATG4C, PAK3, STEAP1, PTGS2, SLC7A5, EHBP1, IFI44, DPYSL2, FIBIN, TSPAN13, CADM1, EBAG9, MYORG
